Organism: Homo sapiens
Source: Enrichr library RNAseq Automatic GEO Signatures Human
Set type: genes differentially expressed between conditions of a GEO RNA-seq study

Up-regulated or higher (250):
AGER, FAM216A, APEX1, RP11-423H2.1, NFU1, RPS3A, FMC1, DMAC1, TMEM14A, PRICKLE4, ATP5PB, CTC-451P13.1, NDUFB3, RP11-673C5.1, SPRYD4, HAS2, PRORP, AC243587.1, EEF1B2, VDAC3, PSMA1, COX7B, MDP1, C1QBP, MDH1,
ASTE1, PSMA2, HMGN3, PPIH, BIRC5, PEX11B, APOC4-APOC2, PHF19, CDKN3, TSPAN6, SUCLG1, COX16, SOAT2, AOPEP, SKIC8, MCM4, GSTO1, AC008074.1, RP11-771F20.1, ATP5PO, ADAMTSL2, CDCA5, KRT23, GON7, SNRPG,
ZNF101, RRM2, TMA7, SMOC2, SRSF7, UQCRB, GINS2, TXNRD2, GMNN, HINT1, TCEAL1, MPDU1, CDC26, EVA1C, TXNIP, HFE, GTF2IP1, HSPA8, FKBP3, RP11-486A14.1, CUEDC2, SPR, GLA, CDCA3, MRPL44,
TMEM14C, ADI1, ST20-MTHFS, CDK2, GDF1, BMP4, PRRT1, ZWINT, HSBP1, AVEN, PNPLA4, C11orf71, SOX2, COMMD9, CPVL, BPHL, RPL21, NR0B2, RMI2, CTD-2518G19.1, IGFL4, TMBIM4, SLX1A, WDR70, RPL39,
ABHD12B, SRP14, ACOT13, PSME3IP1, COX6C, PIF1, UQCRHL, MRPL16, ZNF32, PMS2P1, RPL9, RPL14P1, RPA3, MYH7B, H3-3A, H2BC12, TYMS, MCM5, CETN2, CKS2, B2M, CDC25C, LY6G5C, ID2, MRPL11,
TGFBI, CDX2, LYZ, ZNF691, DBI, TAF7, H2BC12L, RPS3AP5, RPA2, SERF1A, CIAO2A, CTDSPL, PFDN5, ING4, HMGN2P5, GATB, COX7A2, ATP5MF, AGMAT, GRB7, PRG2, MRPL13, DPH5, RPSAP14, RP11-51F16.8,
CCDC34, ATG10, SLC25A3, H2AC25, KRT40, HMGB1, RPS3AP34, GINS1, PHYH, HAUS1, ANKRD65, TMEM165, IAH1, ELL3, ATP6V1G1, COQ6, FUNDC2, USP41P, RFC4, AZGP1, NDUFA9, HMGN2, DUT, UNG, C6orf15,
PIGC, UBE2T, SLC25A14, CNPY1, CCNB2, DDX47, TMEM218, COXFA4, RPL9P8, TCTA, SDHC, NDUFB1, DERA, ATP10A, HADH, NIPSNAP3A, CD59, ITGAE, SUMO3, LRR1, XRCC1, CTD-2616J11.11, TM4SF1, RPL22L1, NDUFAB1,
DIO3, PCNA, GFRA3, TSC22D1, LYRM1, BOD1, MORN2, DNAJC8, RP11-644F5.10, SLC30A10, GMCL1P2, BRD8, MRPL22, FGGY, SPAG7, SDHAF4, MRPS15, PRAC2, HOXC9, AP000936.1, EEF1A1P9, ACOT2, RARRES2, ZNF219, PCLAF,
CMC2, APCDD1, ACAA2, PET100, VAMP8, GJB7, PPIAP22, RPS7, NR1H3, NFE2, ABRACL, GMPR2, PPP2R2C, STMN1, TUBA1A, RP5-994D16.12, TMT1A, IL17RB, MRPL35, CDKN2C, CCNB1, CTD-2510F5.6, ARPC3, PSRC1, SMIM11B

Down-regulated or lower (250):
RP11-236F9.2, NECTIN1, CACNA1C, KRT17, FKBP9P1, INHBE, DGKD, TTYH2, VEGFA, GPT2, MAPKAPK2, HSPA6, COL6A2, HPCAL4, CLMN, CREB5, DDIT4, LYSMD3, HAP1, CYCSP6, ADGRE2, FKBP9, AFAP1L1, PLEC, FHL1,
ATP1A3, WNT7B, PADI3, CYRIA, CEBPG, PRSS12, PYGB, VLDLR, HYOU1, MICOS10-NBL1, HKDC1, TMEM33, ARHGEF4, APOL6, LAMB3, NBPF26, GOLGA3, TRPV6, NFIL3, GTPBP2, GOLGA8H, ARC, DNAJC3, PIP4K2A, MAP1B,
PTPRS, KLF9, SLFN5, UNC5B, PDE4DIP, EGLN3, MPZL3, AARS1, FMNL3, CHST6, ATP2B4, LHFPL2, HBEGF, GLI2, GLIS1, DMGDH, SLC9A1, TULP3, LINC02693, BZW1P2, NLRP1, DOC2B, SLIT1, GPRC5A, ERN1,
AC005077.14, EVX1, FOSL2, GEM, MUC1, NOTCH3, GLCE, SPX, DUSP8, KLHL29, NT5C3A, ATP2A3, BHLHE40, NPLOC4, KIF21B, NPC1, SESN2, LRATD2, BRD4, HELZ2, KIF1A, GPAT3, TES, TIMP3, ITGA5,
GARS1, HSP90B1, CLGN, TFCP2L1, NOVA2, OSCAR, LYPD6B, CREB3L1, HERPUD1, ARHGEF2, TNC, PACSIN2, L1CAM, AREG, CDKN1A, STC2, MOB3A, RAB39B, PREX1, MYCL, TNFRSF10B, IGFBP3, SH3KBP1, SERPINA5, ABCG2,
PEAR1, GFPT1, PKD1, DTWD2, MDGA1, GRB10, NFE2L1, KSR1, CSPG4P11, CAPN5, ERRFI1, BEST1, ARHGAP30, MYH14, IL20RB, SLX1B, RP11-561C5.4, STEAP2, BMERB1, KLF4, SMIM10L2A, KDM6B, NDE1, ADM2, FAM107B,
ULBP1, KLHDC7B, CELSR1, IDH1, TRIM25, ADGRA2, PDIA4, LPGAT1, COL1A1, ABCA2, ATP2C2, DYSF, SLC5A1, GSTT2B, NPIPB5, TCEA1, ATP8B4, SYNPO, GLIS2, CORO2A, PADI2, HSPA5, TLCD2, TRIM5, ADCY7,
MAP2K6, MOCOS, PMEPA1, CA12, CYP2D6, GRIN2D, IGFBP1, ALS2CL, KRT80, CTD-2583A14.10, NBPF4, FLNC, SLC2A3, LBH, SH3RF3, LAMP3, PJA1, DNAJB11, SYT7, PLAAT4, AC013461.1, LRP1, RP5-1187M17.10, CCND2, MUC3A,
WARS1, CHRNA4, PLIN4, MOV10L1, JMY, CHST1, SEC61A1, C9orf152, NIBAN1, HR, ULK1, AC009487.6, PAQR5, SCN4A, MXI1, SYVN1, PKD1P6, ARL4C, EFNB1, HSPA9, B3GALT5, MAP1LC3B, MICAL2, GDF7, KDM4B,
CACNA1I, VDR, CALB2, PTGS1, SHC4, RHOQ, SCEL, EHBP1L1, AAK1, LMX1B, ANGPT2, NDRG1, RP11-101E3.5, RP11-140L24.4, EDAR, AKNA, OBSCN, GOLGA6L10, PCDHAC2, EFHD1, RPS6KA2, N4BP3, PRSS1, BHLHE41, ASAP3

Gene list: Muc1-C Suppressing Stemness Colitis GSE144319 1
Study: GSE144319
